Organism: Homo sapiens
Source: Harmonizome dataset LINCS L1000 CMAP Signatures of Differentially Expressed Genes for Small Molecules
Set type: small molecule perturbation
Association: gene-small molecule associations by differential expression of gene following small molecule perturbation
Measurement: gene expression by L1000 assay

Increased expression (31):
- PRPF3 (pre-mRNA processing factor 3)
- PMAIP1 (phorbol-12-myristate-13-acetate-induced protein 1)
- UFM1 (ubiquitin fold modifier 1)
- HSPA2 (heat shock protein family A (Hsp70) member 2)
- CXCL8 (C-X-C motif chemokine ligand 8)
- 1060P11.3
- DDX10 (DEAD-box helicase 10)
- LRRC59 (leucine rich repeat containing 59)
- SLC7A5 (solute carrier family 7 member 5)
- MEIS2 (Meis homeobox 2)
- GADD45B (growth arrest and DNA damage inducible beta)
- GPRC5A (G protein-coupled receptor class C group 5 member A)
- AURKA (aurora kinase A)
- MFSD12 (major facilitator superfamily domain containing 12)
- MT1G (metallothionein 1G)
- NPTX2 (neuronal pentraxin 2)
- ADCY9 (adenylate cyclase 9)
- PHLDA1 (pleckstrin homology like domain family A member 1)
- PAK4 (p21 (RAC1) activated kinase 4)
- STC2 (stanniocalcin 2)
- P2RX5 (purinergic receptor P2X 5)
- NLRP2 (NLR family pyrin domain containing 2)
- HIC2 (HIC ZBTB transcriptional repressor 2)
- CXCL2 (C-X-C motif chemokine ligand 2)
- PFKFB3 (6-phosphofructo-2-kinase/fructose-2,6-biphosphatase 3)
- FTH1 (ferritin heavy chain 1)
- LRRFIP1 (LRR binding FLII interacting protein 1)
- CXCL3 (C-X-C motif chemokine ligand 3)
- RREB1 (ras responsive element binding protein 1)
- SLC7A1 (solute carrier family 7 member 1)
- CITED2 (Cbp/p300 interacting transactivator with ED-rich tail 2)

Decreased expression (40):
- ABLIM1 (actin binding LIM protein 1)
- ADH1B (alcohol dehydrogenase 1B (class I), beta polypeptide)
- AKR1B10 (aldo-keto reductase family 1 member B10)
- ANO1 (anoctamin 1)
- AZGP1 (alpha-2-glycoprotein 1, zinc-binding)
- C1orf115 (chromosome 1 open reading frame 115)
- CCDC85B (coiled-coil domain containing 85B)
- CCNE2 (cyclin E2)
- CD302 (CD302 molecule)
- CDC45 (cell division cycle 45)
- CDK1 (cyclin dependent kinase 1)
- CYB5A (cytochrome b5 type A)
- DPP4 (dipeptidyl peptidase 4)
- ENPEP (glutamyl aminopeptidase)
- ETV1 (ETS variant transcription factor 1)
- FANCI (FA complementation group I)
- FEN1 (flap structure-specific endonuclease 1)
- HMGA2 (high mobility group AT-hook 2)
- HSD11B1 (hydroxysteroid 11-beta dehydrogenase 1)
- IDH2 (isocitrate dehydrogenase (NADP(+)) 2)
- IFIT1 (interferon induced protein with tetratricopeptide repeats 1)
- MANSC1 (MANSC domain containing 1)
- MCM2 (minichromosome maintenance complex component 2)
- MCM7 (minichromosome maintenance complex component 7)
- MMP1 (matrix metallopeptidase 1)
- OPHN1 (oligophrenin 1)
- PBX1 (PBX homeobox 1)
- RELN (reelin)
- RFC5 (replication factor C subunit 5)
- RGS5 (regulator of G protein signaling 5)
- RNASE4 (ribonuclease A family member 4)
- SCGB2A2 (secretoglobin family 2A member 2)
- SCN3A (sodium voltage-gated channel alpha subunit 3)
- SELENOP (selenoprotein P)
- TACSTD2 (tumor associated calcium signal transducer 2)
- TFAP2B (transcription factor AP-2 beta)
- TFPI (tissue factor pathway inhibitor)
- TMEM45A (transmembrane protein 45A)
- TOP2A (DNA topoisomerase II alpha)
- UCP2 (uncoupling protein 2)

Set: BRD-K90382497_GW 843682X_PC3_24.0_h_10.0_um
